Set: AB-09-NX37_1uM
Species: Homo sapiens
Database: Harmonizome dataset NIBR DRUG-seq U2OS MoA Box Gene Expression Profiles
Description: Dose=1uM, 6-{4-[(2-methoxyethoxy)methyl]phenyl}-5-methyl-3-phenyl-4H,5H-[1,2]oxazolo[4,5-c]pyridin-4-one, Nuclear Receptor Subfamily 4 Group A Member 2 (NR4A2, NURR1) Agonists targeting NR4A2 (Novartis, 9908426)
Link: https://pubchem.ncbi.nlm.nih.gov/compound/9908426
Set type: drug perturbation
Association: gene-drug perturbation associations by differential expression of gene following drug perturbation
Measurement: gene expression by RNA-seq

Increased expression (28):
RPL35, ELOB, RPLP1, PSMG3, UBL5, RPS9, C19orf33, RPL27A, FAU, PHPT1, COX6B1, RPS10, TMEM258, RPS21, APRT, SF3B5, RPS15, RPS29, TMSB10, YIF1B, COX7A2, MIEN1, ATP5MC1, RPS16, POLR2L,
RPS17, UBA52, MRPL41

Decreased expression (7):
FAT1, ZNF260, QSOX2, SEPTIN7, ZNF263, APLP2, COQ10B
